CPC012 A549 6H-BRD-K01614657-10.0
Homo sapiens, Enrichr library LINCS L1000 Chem Pert

Set type: genes differentially expressed after treatment with a drug or compound
Resource: https://clue.io/

Up-regulated or higher (148):
ZWILCH CRBN ADH5 TRPM3 HYMAI MFNG ATP11A SPEN LSM14A EN1 CD44 FRS3 ARHGAP35 ALDH18A1 ADAMTS7 ZNF83 UBQLN2 XK CORIN SLC38A6 TAF4 SLC30A10 HBB HUS1 UTP14A
PRCP ATP2C1 CEP76 CARMIL1 CACNG5 GZMA KIF18B HNRNPA3 PWP1 BCR DSG2 AP2S1 DLEC1 CEP72 NEU2 TRIM13 SH3BP5 ACKR4 CNOT3 FZD3 NRF1 COCH KIF5C BCL6 RADX
SOD2 NPAS2 INHBE MNAT1 CDH3 COPZ2 LILRB3 NPTX1 RNASEH2A ABCA5 PRX GPR22 NPHP4 HUNK MARS1 LMO4 GULP1 RNGTT RFX1 DDX31 NUP133 AQP1 NPC1 IL22RA1 TCP10L3
ITGA4 CHD8 ARHGAP33 HEMK1 ADCYAP1 CAPRIN1 ABCD3 HNF4G RAD51C CLDN7 CCR9 ATP2B3 CASP6 GLP2R NCR3 LAP3 BTF3P11 NPTN PHKB ATP2B1 GABBR2 FBXL12 AMDHD2 HAX1 ATP5F1D
INF2 CA4 ATP1A1 NPM1 BCLAF1 SPPL2B HSD17B11 CRTAP CAV2 HNF1A MAP2K2 RFPL2 HDAC6 SYK CNOT8 PLXNB1 CNTN1 C11orf71 ADRA2A DDX49 NOS3 ASAP2 CDC40 NABP1 PRKAG2
ENSA GABRB3 CA14 SQLE CDC42 ALDH2 MT1G CCDC91 CCDC59 CACNG4 G3BP1 SMYD3 EMC7 C5 ZNF821 CCL25 AFF1 ATP2B2 AK2 NOX4 CAPN10 ATXN10 JPT2

Down-regulated or lower (34):
- ADCK2 (aarF domain containing kinase 2)
- ADCY2 (adenylate cyclase 2)
- ALDH9A1 (aldehyde dehydrogenase 9 family member A1)
- ALDOA (aldolase, fructose-bisphosphate A)
- ATP6V1D (ATPase H+ transporting V1 subunit D)
- ATP8B2 (ATPase phospholipid transporting 8B2)
- BIN1 (bridging integrator 1)
- C19orf53 (chromosome 19 open reading frame 53)
- CASKIN2 (CASK interacting protein 2)
- CD320 (CD320 molecule)
- CD81 (CD81 molecule)
- CETN3 (centrin 3)
- CLEC1B (C-type lectin domain family 1 member B)
- CNNM3 (cyclin and CBS domain divalent metal cation transport mediator 3)
- COG7 (component of oligomeric golgi complex 7)
- COPB2 (coat protein complex I subunit beta 2)
- DAXX (death domain associated protein)
- DLK2 (delta like non-canonical Notch ligand 2)
- EED (embryonic ectoderm development)
- FLAD1 (flavin adenine dinucleotide synthetase 1)
- FZD7 (frizzled class receptor 7)
- GRM1 (glutamate metabotropic receptor 1)
- IFT74 (intraflagellar transport 74)
- KDELR2 (KDEL endoplasmic reticulum protein retention receptor 2)
- OXCT1 (3-oxoacid CoA-transferase 1)
- PIK3R4 (phosphoinositide-3-kinase regulatory subunit 4)
- QTMAN (queuosine-tRNA mannosyltransferase)
- RETREG2 (reticulophagy regulator family member 2)
- SINHCAF (SIN3-HDAC complex associated factor)
- STAT5B (signal transducer and activator of transcription 5B)
- STX4 (syntaxin 4)
- ZSCAN12 (zinc finger and SCAN domain containing 12)
- ZSCAN16 (zinc finger and SCAN domain containing 16)
- ZYX (zyxin)
